Gene list: AC-91-ME22_0.01uM
Species: Homo sapiens
Database: Harmonizome dataset NIBR DRUG-seq U2OS MoA Box Gene Expression Profiles
Description: Dose=0.01uM, (R)-Aminoglutethimide (Novartis, 86488)
Link: https://pubchem.ncbi.nlm.nih.gov/compound/86488
Set type: drug perturbation
Association: gene-drug perturbation associations by differential expression of gene following drug perturbation
Measurement: gene expression by RNA-seq

Increased expression (44):
- APRT (adenine phosphoribosyltransferase)
- TIMM8B (translocase of inner mitochondrial membrane 8 homolog B)
- RPL18A (ribosomal protein L18a)
- CSNK2B (casein kinase 2 beta)
- CST3 (cystatin C)
- ROMO1 (reactive oxygen species modulator 1)
- PKMYT1 (protein kinase, membrane associated tyrosine/threonine 1)
- HSPB1 (heat shock protein family B (small) member 1)
- CDC20 (cell division cycle 20)
- ELOVL3 (ELOVL fatty acid elongase 3)
- NDUFB7 (NADH:ubiquinone oxidoreductase subunit B7)
- IDH3G (isocitrate dehydrogenase (NAD(+)) 3 non-catalytic subunit gamma)
- RPS5 (ribosomal protein S5)
- MPG (N-methylpurine DNA glycosylase)
- SSR4 (signal sequence receptor subunit 4)
- HSD17B10 (hydroxysteroid 17-beta dehydrogenase 10)
- CAPNS1 (calpain small subunit 1)
- EIF5AL1 (eukaryotic translation initiation factor 5A like 1)
- PPDPF (pancreatic progenitor cell differentiation and proliferation factor)
- RRP9 (ribosomal RNA processing 9, U3 small nucleolar RNA binding protein)
- RPP21 (ribonuclease P subunit p21)
- COX5B (cytochrome c oxidase subunit 5B)
- POLR2E (RNA polymerase II, I and III subunit E)
- UQCR11 (ubiquinol-cytochrome c reductase, complex III subunit XI)
- PHPT1 (phosphohistidine phosphatase 1)
- NDUFA11 (NADH:ubiquinone oxidoreductase subunit A11)
- RPL15 (ribosomal protein L15)
- TUBB (tubulin beta class I)
- ZDHHC12 (zDHHC palmitoyltransferase 12)
- DDX56 (DEAD-box helicase 56)
- RPS18 (ribosomal protein S18)
- ATP5F1D (ATP synthase F1 subunit delta)
- SNRPB (small nuclear ribonucleoprotein polypeptides B and B1)
- KRT17 (keratin 17)
- CALR (calreticulin)
- COX8A (cytochrome c oxidase subunit 8A)
- MMP14 (matrix metallopeptidase 14)
- CAVIN1 (caveolae associated protein 1)
- MZT2A (mitotic spindle organizing protein 2A)
- SEC61A1 (SEC61 translocon subunit alpha 1)
- RPS27 (ribosomal protein S27)
- PAQR4 (progestin and adipoQ receptor family member 4)
- MDK (midkine)
- IDH3B (isocitrate dehydrogenase (NAD(+)) 3 non-catalytic subunit beta)

Decreased expression (11):
- CTSC (cathepsin C)
- MAGEA3 (MAGE family member A3)
- MOB1A (MOB kinase activator 1A)
- PARP2 (poly(ADP-ribose) polymerase 2)
- RPS12 (ribosomal protein S12)
- JPT1 (Jupiter microtubule associated homolog 1)
- RPL11 (ribosomal protein L11)
- ACYP1 (acylphosphatase 1)
- MAGEA4 (MAGE family member A4)
- NSUN2 (NOP2/Sun RNA methyltransferase 2)
- AP5M1 (adaptor related protein complex 5 subunit mu 1)
